Gene set: BRD-K23673040_(Naphthalen-1-ylamino)-acetic acid [1-(5-nitro-furan-2-yl)-meth-(E)-ylidene]-hydrazide_MCF7_24.0_h_10.0_um
Species: Homo sapiens
Database: Harmonizome dataset LINCS L1000 CMAP Signatures of Differentially Expressed Genes for Small Molecules
Set type: small molecule perturbation
Association: gene-small molecule associations by differential expression of gene following small molecule perturbation
Measurement: gene expression by L1000 assay

Increased expression (41):
1060P11.3 ACTA2 AKR1C1 AKR1C2 CADM1 CFD CPD DDIT4 DUSP4 ENC1 EPAS1 G6PD HCAR3 HMOX1 IGF2BP3 JAG1 LCN2 MT1F MT1H MT1HL1 MT1X NEBL NPTX2 NQO1 NTRK2
PGD PPARG RAP1GAP RGCC SLC5A3 SLC7A11 SORL1 SPRY2 SQSTM1 STC2 STK10 TRIB3 TSKU TXNRD1 VSNL1 ZIC1

Decreased expression (20):
AGR2, BCL11B, BIRC5, CA12, CDK1, CXCL12, DEGS1, DRC9, ESR1, FXYD3, IGHM, KIF20A, NAT1, NPY1R, SELENOW, SLC27A2, TFF1, TOP2A, TUBA1A, UBE2A
